GSE239844 6 V 9 CRIZOTINIB HUMAN
Homo sapiens, Enrichr library RummaGEO DrugPerturbations 2025

Study: GSE239844
Set type: genes differentially expressed after treatment with a drug or compound
Resource: https://rummageo.com/

Up-regulated or higher (929):
ACP5, DAPK2, PIGU, LRRC24, PNRC1, PRDM16, H1-2, TSC2, IQCF6, PNPLA6, ABCC10, CLCN6, SLC25A23, IFT81, PTP4A3, CGNL1, QARS1, TTLL3, TBC1D9, MLPH, GPR160, MAP6, DYNC2H1, FREM1, ARHGEF40,
BCL9, FZD2, ZBTB39, ACCS, LPCAT3, BBC3, CLSTN3, LIMA1, GALNT11, MEF2C, VMAC, TRIM24, HS1BP3, PODN, ANKRD29, PARM1, SUMF1, DNAL4, PRKCSH, SDC1, ARHGEF17, ST3GAL5, NCOA3, NBR1, MAP1LC3A,
HOXD1, PTGR2, ITGAL, SLC27A1, NEBL, CCPG1, SPAM1, CHMP4B, SCART1, SLC6A9, MCCC1, MOAP1, ABTB1, CTSO, LCA5, DIP2C, ACAD10, CNNM2, SUSD2, OTUD1, CTTNBP2, LOC102724560, GRB7, KAT6B, EPS8L1,
CFAP73, ERBB2, VEPH1, ARMH4, SGTB, TMEM94, MATN2, LHX9, ACE, SEMA4G, FGD3, CAPN3, RAPGEFL1, CUL7, GABARAP, ZNF117, SMIM14, IFT140, ZSWIM5, TRIM62, GRAMD1C, DDR1, DTX4, LETMD1, TMEM139,
PGGHG, SERINC1, ADGRA2, ANKRD44, ATF6B, EDA2R, MAP9, TSPYL2, SPATA20, GLDN, BICRAL, PPP2R5E, GRHL2, NISCH, EPB41L4A, MAB21L4, SLC29A3, TSC1, ZNF367, ULK1, DLC1, UBTD1, GPRC5B, ORAI3, TRMT9B,
EPHX1, TJP3, DCAF6, TNXB, ABCA12, FN3K, KLHDC7A, SCD5, CPEB4, DPEP2, ARRB1, GGT7, SLC15A2, AK8, CAPN5, APOBEC3G, GKN1, GNPTAB, LPIN2, PCDH9, STK31, CYBRD1, HNF1B, MAGI3, SLC40A1,
IFT80, CRYZ, MXD4, GALM, NIBAN1, PHYKPL, PLA2G10, NAIP, WDR19, PRR15L, SLC22A13, CYTH3, VWA7, NHSL3, NPY1R, SORCS2, RCSD1, ANGPTL2, C17orf113, JMY, TSPAN2, FOLR2, ZSCAN23, ROGDI, CALCOCO1,
SLCO4C1, ZKSCAN1, CYP2B6, ZNF782, CLIP2, SLC67A1, DDIT4L, CSRNP3, DHX34, TMPRSS2, ATP6V1B1, YPEL1, AK7, ZER1, SLC12A6, PGAP3, TRIM66, APOBEC3F, PBXIP1, CDKL5, CTIF, NAALADL2, SPAG7, PTGIS, HECW2,
PIK3IP1, JUP, PLEKHA5, IQUB, IL6R, ALDH3B1, BCL2L14, PCDHB16, ZFYVE1, ATF7IP, DYNC2LI1, KCNQ1, OSCP1, KALRN, ARHGEF38, TMEM37, GALT, CAPN9, CADPS, LZTS3, SSH3, ADGRL3, PWWP4, ZNF503, LFNG,
PRSS8, ZNF425, ZNF862, DYRK1B, CASD1, PIK3R3, TLCD1, CDS2, RAB11FIP4, TNNI3, PLD2, MMAB, NUDT16L1, OLFM2, GDPD1, ADHFE1, PLD3, PCCA, TRIQK, LRRC8A, KLHL24, HHIPL2, CREBRF, GSTT1, STEAP4,
PRICKLE1, DCAF11, MEGF6, MAPK3, CUX1, GRID2IP, FBXL18, TOX, ENTREP1, FRK, IRF2BPL, TSPYL1, RNF225, SHANK2, DNAAF4, NGF, HNMT, YPEL3, SERINC5, ITPKC, EPHX2, TANC1, TAGLN, GTF2I, MTCL3,
SBK1, SEPTIN1, ZFAND5, BTG1, RTN2, ZDHHC11B, C17orf107, VWA2, SULT1A2, WDR91, PAPSS2, NEO1, PPFIBP2, TNKS, ODAD1, CERCAM, SRGAP2, HCFC1R1, CROT, ATP4B, BNIPL, KATNIP, GPR107, SEMA3D, MAGED4,
WHRN, TMEM150C, ZNF608, PNKD, ARFGAP2, LYRM9, GLYAT, OMA1, H6PD, THBS4, WBP1, SCNN1G, UBL3, RGCC, FOXO4, GSDMB, MAGED2, ZNF528, LRSAM1, SNX13, GPC4, WBP2, TCAF1, RNF207, MAN2B2,
CELSR1, BRD3OS, SLC30A3, CFAP263, BMP3, PPP2R5A, SLC1A1, RERE, DNAAF1, C1orf21, TRIM4, ATG14, ORMDL3, CD74, EFNA1, RASGEF1B, BTN2A2, NPHP1, PDE4C, ZNF217, LAPTM4B, ALDH4A1, TCP11L2, SIDT2, SPNS2,
DAPK1, ANKRD65, DNALI1, SLC25A42, SYF2, FSCN3, GASK1B, TAPBP, SPEF2, DCTN4, COL1A2, PLCH2, TMC6, MOSPD3, FAM184A, ACADSB, PDZD2, DKK3, PARP3, BCO1, SLC35E2B, KIAA0513, MTA3, SIPA1L3, HADHB,
FAM120C, SLFNL1, PCDHB10, SELENOP, PLEKHO1, RANBP10, TNS3, PPARA, FBXO34, RSPRY1, RHOB, DOK4, PPP2R3A, LRATD1, PAIP2B, CYP1B1, P2RX4, MEGF9, HERC6, CIMAP3, STON1, SHE, DCAF8, ZNF396, SCARB2,
ZNF704, PLAAT4, PDGFD, CYP2U1, DAB2, FANK1, CLIC6, TMEM8B, ADCY7, RASGEF1A, MYLIP, MCF2L, PCDHB11, FCGBP, AFAP1, KRABD2, UNC13B, GRHL1, PTPRF, UBXN6, GRN, IFIT3, SLC16A4, TNIK, GDPD5,
CRY2, H2BC5, PTCHD4, SPNS1, MDK, HDAC5, CC2D2A, CEACAM5, RDH10, ZNF219, ANXA9, IL17RE, KNDC1, RAB15, MYO15B, YPEL2, STAP2, ZMIZ1, UPK3B, LGALS3, SHROOM2, ACADS, SLC6A18, GLB1L, KLC4,
FLNB, VPS39, MAGED1, WIPI1, HID1, PARP10, ALDH5A1, SLC44A5, HLA-E, OS9, MAP2K6, ZNF467, SLC4A2, GPR132, HYCC1, CLTRN, LIN7A, DNAI4, CERS4, RECQL5, CRYM, ETNK2, GPR12, GLCCI1, STK38,
MMP12, ARHGEF10L, ARSD, MOB3B, MBTPS1, NINJ1, TMEM63C, SLC2A10, BMPR2, IFIT2, RHOBTB3, VAT1, ATP7A, PLIN1, ERMAP, ERV3-1, HSD17B11, FBN1, TMEM80, ICAM5, CCDC125, MUC20, BAHCC1, NELL2, TRIM3,
TNFRSF14, MPPE1, MAST4, ADGRD1, LIMCH1, KCND2, FUCA1, ZC3H6, OSBPL9, ZNF750, MYL9, TIMP2, MARVELD2, TSPOAP1, PEG10, SLC13A3, CARD16, CORO1B, PLLP, CACFD1, GUCD1, GLUL, DLX4, PLEKHG1, SLC24A1,
LRIG1, SOX4, SFTPB, AKAP8L, PTPN1, KDM4A, ABAT, ABCB1, TAPT1, SP8, TMEM255B, ATXN3, MICAL1, FBXL7, GAL3ST3, CYB5A, PPM1M, AMBRA1, FCGRT, KLF13, MAPRE2, TRIM38, PYROXD2, CHIA, EYA1,
IRF9, GSTM4, YPEL5, CRTC1, KCNB1, RNASE4, PPM1K, SOCS1, RNF44, SMOX, PLEKHA4, SATB1, LTBP3, SEC24C, WWP2, MYOZ1, GPRC5C, CCDC160, OCLN, LURAP1L, VGLL1, CEACAM4, DNAJC4, PCDHA4, WDR59,
FHIP1A, CPNE4, ICAM4, SGCE, WDTC1, PRG2, RIMBP3B, SNTB1, GPC5, USP30, TP53INP1, MTERF4, ADGRF1, MAP3K13, NUPR1, TNS1, TMEM150A, TRO, ZSWIM4, ZFP14, SLC45A4, SMIM5, PRRT3, NINL, ARRDC3,
GDF7, FOXA1, CAMK2D, PBX1, HSD17B6, ZSCAN26, TMEM91, ZDHHC1, CD302, IGSF3, AKR1A1, MYOZ3, HPN, PLSCR3, KIF13A, TENT5A, PLEKHB1, PLA2G6, TP53I11, DGLUCY, SLPI, CCDC102A, KLK10, ST6GAL1, GUCY1B1,
MXRA8, NBPF10, SCAI, WWC1, PDGFRA, FBLN5, SHISA4, GABARAPL1, LAMA5, SEC14L6, SLC44A4, ABHD4, KIAA0319L, CASP1, CLDN4, HBP1, WASHC2A, CPM, APBB1, SPSB2, PUS10, NYNRIN, LMBRD1, PCMTD1, FAM47E-STBD1,
BPIFA2, CFLAR, DEPTOR, TRANK1, ARHGAP9, C14orf93, VDAC2, CAPN6, CYP4B1, MUC15, PPP1R13B, OPRL1, NDRG2, CCDC186, MAPK8IP3, ADH1C, RWDD2A, PDE7A, NCOA1, WNK1, APOBEC3H, SMPD1, RPS6KA2, TMEM59, DUX4,
EXPH5, WNT5A, LMNB2, SLC34A2, ERLIN2, HMGN3, PDK2, ING4, SCGB3A2, PARP8, SEZ6L2, LYNX1, PCDHA11, COL21A1, VMA22, PRUNE2, ASB4, SRI, NUMA1, GAA, DTX3, HDAC10, CMYA5, BBS9, TMEM44,
USP54, DCTN1, CD200R1, PTPRS, WDR72, SOBP, BCL11B, INPP5K, EZH1, MSI2, RGS7BP, PDCD4, SUOX, BBS1, IDH1, CDK19, HPGD, RUSF1, ATOSA, PDK4, NEK11, ST6GALNAC3, LRP6, PRKCD, PWWP3B,
NFATC4, LRRC27, SCNN1D, POU2AF3, SLC38A4, ADAM20, SALL2, NDRG4, MAPT, RORC, CRELD1, SPMIP4, LRRC75B, MANBA, PTPRU, FAM117A, MECOM, AP2A2, H2AC6, NAP1L2, RSRP1, BAAT, RAB37, STAT2, LDOC1,
ZNF385A, USP11, RAB40B, PIK3AP1, ADGRA3, CFTR, ACSM1, ACSF2, RBM43, ADGRL2, CABLES1, NR2F2, C1D, ZNF33B, PTPN14, BKGD, GAREM1, SUSD4, ENPP5, AP1G2, STAT6, SPACA9, ALDH6A1, SH3BP5, OSBPL6,
TRPV1, FBXW8, ATP13A4, HLA-DMB, IFT57, SDCBP, RABGAP1L, LRCH4, SLC35D2, TLE4, NUDT12, DZIP3, VKORC1L1, GPRC6A, BTN3A1, CASP4, AMOT, IGFBP4, ECHDC2, NINJ2, EMB, OSBPL5, SORBS2, SH3RF1, FUT8,
GATA6, ERBB3, ZKSCAN8, ELOF1, SEMA6C, ELAPOR2, TRIM22, GOLM1, LRP10, B3GALT4, NIPSNAP1, ARL15, PDXK, NLGN4Y, PPM1L, TM7SF2, HABP4, LDHD, LNX1, CYP27A1, NCOA2, EGFL7, ARMCX2, CNTN1, CRTAC1,
ZHX2, PPP1R37, ABCC3, SELENBP1, HLA-DMA, TRIM63, FAM3B, MTURN, PRR36, HLA-DRB3, LIFR, CTTNBP2NL, CFH, THBS3, C1orf116, KBTBD4, FSTL1, JPH1, CHMP1B, C22orf23, ACBD4, LDAF1, ATOH8, ABCA1, GPD1L,
FBXL20, CEP112, NTF4, CES4A, BCAM, CTSF, PALM, GTF2IRD2B, TMEM121B, ZMYM3, KIAA1217, BCAS3, DDAH2, TBC1D17, DUOX2, FAM120AOS, CTSH, TTC8, CYP2A6, PCDHB2, BICRA, TP53INP2, PALM3, BDH2, SPRING1,
ASIC1, FOXK1, ZNF512, KLHDC8B, EFR3B, CD9, GUCY1A1, GOLPH3L, MARCHF8, INPPL1, FMN1, TMC4, TECPR1, PCDH7, PIAS1, PLEKHM3, INSR, RB1CC1, GNG7, HACD3, GHDC, MAOA, CTDSP2, MTHFR, NATD1,
KCTD7, TFDP2, PCDHB9, DHX58, PUM1, GLTP, DENND3, SOS2, NMU, ITM2B, ACTMAP, ZNF33A, ACTN2, TDRD10, SOX6, CYP1A1, ZMAT3, CLU, ABCC5, MARF1, TASL, RHBDD2, BMF, SERHL2, LRRC4B,
SLC26A11, ANXA11, CYP2S1, TRAK1

Down-regulated or lower (1429):
ABCB10, ABCE1, ABCF2, ABTB3, ACO1, ACTL6A, ACTR5, ADAP1, ADAT2, ADIPOR2, ADNP2, ADORA1, ADORA2B, ADPGK, ADSL, AEN, AGMAT, AGPAT5, AGPS, AHCTF1, AHCY, AIM2, AIMP2, AK2, AK4,
AKT1, ALDH18A1, ALKBH5, ALYREF, ANAPC1, ANAPC7, ANGPTL4, ANKZF1, ANLN, ANP32B, AP1S2, AP3D1, APLN, APRT, AREG, ARF6, ARHGAP11A, ARHGAP19, ARHGAP20, ARID5A, ARIH2, ARL13B, ARL6IP6, ARMC6, ARPC5L,
ARPP19, ASF1B, ASPH, ASRGL1, ATAD2, ATAD3A, ATAD3B, ATAD5, ATG101, ATG16L1, ATL3, ATP1B3, ATP2B1, ATP5F1A, ATP5F1B, ATP5MF, ATP6V0B, ATRIP, AURKB, B3GALT5, B3GLCT, B4GALT2, BANF1, BARD1, BCCIP,
BEND3, BHLHE40, BIK, BIRC5, BLM, BMAL2, BNIP3, BOD1, BOP1, BORA, BPNT2, BRCA1, BRI3BP, BRIX1, BRME1, BRPF3, BSPRY, BTAF1, BTBD3, BUB1, BUB1B, BUB3, BUD13, BYSL, BZW1,
C11orf24, C11orf86, C19orf47, C1QBP, C2orf72, C4orf46, C5orf34, C8orf34, C9orf40, CACYBP, CALU, CAMSAP1, CAPN15, CAPN2, CARS2, CBFB, CBL, CBX3, CCDC137, CCDC15, CCDC86, CCDC88A, CCL22, CCM2, CCN3,
CCNA2, CCNB1, CCNB2, CCND1, CCNE1, CCNE2, CCNH, CCNQ, CCSAP, CCT2, CCT3, CCT4, CCT5, CCT6A, CCT7, CCT8, CD274, CD320, CD68, CDA, CDC123, CDC20, CDC25A, CDC27, CDC42EP1,
CDC45, CDC50A, CDC6, CDC7, CDCA2, CDCA3, CDCA4, CDCA5, CDCA7, CDCA8, CDH11, CDK1, CDK2, CDK4, CDKN2D, CDT1, CEBPG, CENPA, CENPB, CENPH, CENPI, CENPK, CENPL, CENPM, CENPN,
CENPO, CENPU, CENPW, CENPX, CEP135, CEP55, CEP72, CEP78, CEP85, CFAP20DC, CGAS, CHAC2, CHAF1A, CHAF1B, CHCHD2, CHCHD3, CHD1L, CHEK1, CHI3L1, CHMP2B, CHMP7, CHRAC1, CHST6, CHSY1, CHUK,
CIB1, CIP2A, CISD2, CKAP2L, CKAP4, CKLF, CKS1B, CKS2, CLASP2, CLEC1B, CLIC1, CLMP, CLN6, CLSPN, CMC2, CMSS1, CMTM4, CNBP, CNIH1, CNKSR3, CNOT9, COA6, COA7, COASY, COLGALT1,
COMMD10, COPRS, COPS3, COPS6, COX5A, CPOX, CPSF4, CREBZF, CRLF3, CRYBG1, CS, CSE1L, CSK, CSTB, CSTF2, CTNNAL1, CTNNB1, CTPS1, CUL4A, CXCL14, CYB5B, CYCS, CYP24A1, CYREN, CYRIB,
DAG1, DARS1, DBF4, DBNDD2, DCAF1, DCAF13, DCBLD2, DCK, DCLRE1A, DCLRE1B, DCTPP1, DCUN1D5, DDHD2, DDIAS, DDX18, DDX39A, DDX46, DDX54, DDX56, DEGS1, DEK, DEPDC1, DEPDC1B, DGKD, DGKE,
DHFR, DHX15, DHX33, DHX37, DIAPH1, DIAPH3, DIPK1A, DKC1, DLC1, DNA2, DNAAF5, DNAJA3, DNAJB11, DNAJC5, DNAJC9, DNM1L, DNMT1, DNTTIP1, DOCK9, DONSON, DPYD, DRAP1, DSCC1, DSG2, DSN1,
DTL, DTYMK, DUS1L, DUSP5, DUSP6, DUT, DVL1, E2F1, E2F2, E2F3, E2F4, E2F8, EBNA1BP2, EBPL, ECT2, EDEM1, EED, EEF1B2, EEF1D, EEF1E1, EEF2KMT, EFNA3, EFTUD2, EGLN1, EHBP1L1,
EIF1AX, EIF2B3, EIF2S1, EIF2S2, EIF3B, EIF3J, EIF4A1, EIF4A3, EIF4E, EIF4EBP1, EIF4G1, EIF4H, EIF5, EIF5AL1, EIF6, ELAVL1, ELOC, EMC8, EME1, EMG1, ENO1, ENO2, ENOPH1, ENOSF1, ENTR1,
EPB41L2, EPOP, ERCC6L, EREG, ERFE, ERH, ERI1, ERLIN1, ERMP1, ERO1A, ERRFI1, ERVK3-1, ESCO2, ESPL1, ESRRA, ETV4, ETV5, EXO1, EXOC5, EXOSC2, EXOSC8, EXOSC9, EXTL3, EZH2, FAABTP,
FAM111B, FAM216A, FAM222A, FAM241A, FAM3C, FAM89A, FAM91A1, FANCA, FANCB, FANCC, FANCD2, FANCI, FANCM, FAR1, FARSB, FASTKD4, FBL, FBXL13, FBXO41, FBXO45, FBXO5, FDPS, FDX1, FEN1, FERMT1,
FERMT2, FGFBP1, FGFR1, FIGNL1, FIRRM, FJX1, FKBP4, FKBP5, FMNL3, FN3KRP, FOSL1, FOXK2, FOXM1, FOXRED1, FST, FUBP3, FUCA2, FXR2, G0S2, G2E3, G6PC3, GABPB1, GADD45A, GALE, GALNT12,
GALNT15, GAR1, GART, GAS2L3, GATAD2A, GBE1, GCLM, GEMIN4, GEMIN5, GEN1, GGCT, GHITM, GINS1, GINS2, GINS3, GINS4, GJA1, GJB3, GLO1, GLRX3, GMFB, GMNN, GMPPB, GMPS, GNB4,
GNPDA1, GNPDA2, GNPNAT1, GOLT1A, GPAT3, GPATCH11, GPATCH4, GPD2, GPN3, GPR180, GPSM2, GPT2, GRB2, GRK2, GRPEL1, GRWD1, GSPT1, GSTCD, GTF2A2, GTF2H2, GTSE1, H1-4, H2AZ1, H2AZ2, H3-3B,
HACD1, HARS1, HASPIN, HAT1, HAUS1, HAUS2, HAUS6, HAUS7, HAUS8, HBS1L, HCCS, HDGF, HDHD5, HELLS, HHIP, HIF1A, HIGD1A, HILPDA, HIRIP3, HJURP, HLA-DQB2, HLTF, HMBS, HMGA1, HMGB1,
HMGB2, HMOX2, HNRNPA2B1, HNRNPA3, HNRNPAB, HNRNPD, HNRNPF, HNRNPH3, HNRNPM, HNRNPR, HOOK2, HPRT1, HPS3, HRNR, HROB, HSPA13, HSPA14, HSPA4L, HSPA9, HSPD1, HSPE1, HTR3A, HYPK, IAH1, IARS1,
IBTK, ICMT, IDH3A, IER3, IFI44L, IFNLR1, IFRD1, IFRD2, IGFBP3, IKBIP, IL18R1, IL33R, IL36R, IL37, ILF2, ILF3, ILKAP, IMMP1L, IMPDH1, IMPDH2, INAFM2, INCENP, ING3, INO80C, INPP1,
INPP5D, INSIG2, INTS13, INTS7, IPCEF1, IPMK, IPO11, IPO4, IPO5, IPPK, IQGAP3, IRAK1, ITGB1BP1, ITPKA, IVL, JADE1, JAG2, JCAD, JMJD6, JOSD1, JPT2, JTB, KANSL2, KBTBD2, KCNK1,
KCTD12, KCTD5, KCTD9, KDELR2, KDR, KHK, KHSRP, KIF11, KIF14, KIF15, KIF18B, KIF20B, KIF4A, KIF5B, KIFC1, KLF10, KLF16, KMT5A, KNL1, KNSTRN, KNTC1, KPNA2, KPNB1, KRR1, KRT15,
L2HGDH, LAMA4, LARP1, LBR, LCMT2, LDHA, LDLR, LETM1, LIN9, LIPG, LMBRD2, LMNB1, LMNB2, LNPK, LONP1, LONRF3, LOX, LOXL2, LPAR1, LRATD2, LRFN4, LRIG1, LRP11, LRP8, LRR1,
LRRC42, LRRC59, LRRCC1, LRRFIP1, LSM12, LSM2, LSM3, LSM5, LSM6, LTBR, LUC7L2, LYAR, LYST, MACROH2A1, MAD2L1, MAFF, MAFG, MAFK, MAGOHB, MAGT1, MALT1, MAMLD1, MANF, MAP2K1, MAP2K3,
MAP3K2, MAP3K21, MAPK13, MAPK14, MAPK6, MAPK9, MAPKAPK3, MAPRE1, MASTL, MBOAT2, MCM10, MCM3, MCM3AP, MCM4, MCM5, MCM6, MCM7, MCM8, MCMBP, MCTP2, MCUB, MDFI, MED12, MED14, MED31,
MELK, MEST, METTL1, METTL13, MFSD12, MFSD2A, MICAL2, MIMS1, MINDY4, MIS12, MIS18A, MKI67, MMD, MMP1, MMS22L, MND1, MNS1, MOB1A, MOB4, MOGAT2, MPHOSPH6, MRM2, MRPL1, MRPL11, MRPL12,
MRPL15, MRPL17, MRPL24, MRPL3, MRPL36, MRPL37, MRPL39, MRPL51, MRPS10, MRPS2, MRPS35, MRPS5, MRPS6, MRTO4, MSANTD3, MSH2, MSH6, MSTO1, MTA2, MTARC1, MTDH, MTERF3, MTFP1, MTFR1, MTHFD1,
MTHFD1L, MTHFD2, MTRF1L, MTSS2, MYB, MYBBP1A, MYBL1, MYBL2, MYC, MYDGF, MYO19, MYO1G, MZT1, NAA10, NAA15, NAA25, NAA50, NABP2, NACC1, NACC2, NAE1, NAMPT, NAP1L4, NAT10, NAT8,
NCAPD3, NCAPG, NCAPG2, NCAPH, NCBP1, NCEH1, NCKIPSD, NCLN, NDC1, NDP, NDUFA9, NDUFAB1, NDUFAF2, NDUFS6, NECTIN1, NEDD1, NEDD8, NEK2, NEMP1, NEMP2, NES, NFATC2IP, NFIL3, NFKBIE, NIFK,
NIP7, NIPAL1, NIPAL4, NLE1, NLRC5, NME1, NME2, NOC2L, NOC3L, NOCT, NOL3, NOLC1, NOM1, NOMO2, NOP14, NOP16, NOP2, NOP56, NOP58, NPM1, NPM3, NPR2, NPRL3, NR2C2AP, NR3C1,
NRK, NSD2, NSUN2, NUDC, NUDCD1, NUDT1, NUDT15, NUDT19, NUDT21, NUP107, NUP153, NUP155, NUP160, NUP188, NUP205, NUP35, NUP37, NUP50, NUP54, NUP58, NUP62, NUP85, NUP93, NUP98, NXT1,
OAS3, OGFOD1, OGFRL1, OIP5, OR2T12, ORC6, ORMDL2, OSTC, OTUD3, OTUD4, OTUD6B, OTULINL, OXCT1, OXNAD1, PA2G4, PAICS, PAK1IP1, PANK3, PAQR3, PAQR4, PARK7, PARP1, PARP2, PBK, PCID2,
PCMT1, PCNA, PDAP1, PDCD5, PDCL3, PDF, PDIA6, PDLIM4, PDPK1, PDXP, PES1, PFDN2, PFKFB4, PFKP, PFN1, PGAM4, PGAM5, PGK1, PGM1, PGP, PHB1, PHC2, PHF19, PHF5A, PHLDA1,
PHLDA2, PHLPP2, PIAS2, PIGA, PIGW, PIGX, PIMREG, PITPNB, PITPNM3, PKIA, PKMYT1, PKN2, PKP3, PLAU, PLEKHA2, PLEKHA8, PLIN2, PLIN4, PLK4, PLOD2, PLPP4, PM20D2, PMM2, PNO1, PNPT1,
POC1B, POGLUT3, POLA1, POLA2, POLD1, POLD2, POLD3, POLE, POLE2, POLE3, POLK, POLR1A, POLR1B, POLR1E, POLR2D, POLR2H, POLR3G, POLR3K, POMP, POP7, PPAN-P2RY11, PPIA, PPIB, PPIF, PPIH,
PPIL1, PPM1G, PPP1CB, PPP1CC, PPP2CA, PPP2R3C, PPP3R1, PPP4R3A, PPP5C, PPP6R1, PPRC1, PPTC7, PPY, PRADC1, PRC1, PRDX4, PRELID1, PRELID2, PRIM1, PRIM2, PRKAA2, PRKAR2A, PRMT3, PRMT5, PRPF19,
PRPF4, PRPS1L1, PRPSAP2, PRR11, PRR7, PRRC2A, PRTFDC1, PSG6, PSMA1, PSMA2, PSMA3, PSMA5, PSMA7, PSMB3, PSMB5, PSMB7, PSMC1, PSMC3IP, PSMC5, PSMD10, PSMD11, PSMD12, PSMD14, PSMD2, PSMD9,
PSMG1, PSMG3, PTBP1, PTDSS1, PTGER2, PTGES3, PTGR3, PTGS2, PTHLH, PTP4A2, PTPMT1, PTRH2, PTTG1, PUF60, PURA, PUS1, PUS7, PVR, PWP2, PYCR2, PYCR3, PYGL, QTRT2, RAB23, RAB32,
RAB33B, RAB5IF, RABEPK, RABGGTB, RACGAP1, RAD21, RAD23B, RAD51, RAD51AP1, RAD51C, RAD54B, RAD54L, RAET1E, RAI1, RALA, RALB, RAN, RANBP1, RANBP9, RANGAP1, RAP2A, RASEF, RASSF1, RBBP7, RBL1,
RBM14-RBM4, RBM17, RBM28, RBM3, RBM8A, RELT, REXO4, RFC2, RFC3, RFC4, RFC5, RFK, RFWD3, RHPN2, RIN1, RIOK1, RMI1, RMI2, RNASE1, RNASEH2A, RNF126, RNPS1, RORA, RPE, RPF2,
RPL22L1, RPL3, RPN1, RPP14, RPP25, RPP30, RPRD1A, RPS17, RPS26, RPS6KA4, RPUSD1, RRAD, RRM1, RRM2, RRP1B, RRP36, RRS1, RTEL1, RTTN, RUVBL1, RUVBL2, S100A10, S100A14, S100A9, SACK1A,
SACK1D, SAE1, SAP30, SAPCD2, SASS6, SAV1, SCARB1, SCLT1, SEC14L3, SEC23A, SEC61A1, SEC61G, SEH1L, SELENOI, SEMA4B, SENP3, SEPTIN7, SERBP1, SERPINB1, SERPINB3, SERPINB4, SERPINB8, SERPINE2, SERTAD2, SET,
SETD7, SF3B3, SFXN1, SFXN4, SGO1, SGO2, SH3D19, SH3KBP1, SHCBP1, SHMT1, SHMT2, SHQ1, SIGLEC15, SIGMAR1, SKA1, SKA3, SLBP, SLC16A3, SLC16A6, SLC17A9, SLC19A1, SLC1A5, SLC20A1, SLC25A10, SLC25A15,
SLC25A19, SLC25A21, SLC25A24, SLC25A32, SLC25A4, SLC25A5, SLC27A4, SLC29A1, SLC29A2, SLC35B1, SLC35G2, SLC39A1, SLC39A14, SLC39A8, SLC43A3, SLC45A3, SLC46A2, SLC52A2, SLC6A14, SLC7A1, SLC9B2, SLCO4A1, SLF1, SLF2, SLFN13,
SMC1A, SMC3, SMIM12, SMIM15, SMN1, SMTN, SMURF2, SMYD2, SNAPC1, SNRNP25, SNRNP40, SNRPA1, SNRPB, SNRPD2, SNRPF, SNRPG, SNU13, SOAT1, SORD, SPAG5, SPC24, SPC25, SPCS2, SPCS3, SPDL1,
SPIN4, SPRED1, SPRED2, SPRR2D, SPRYD7, SQOR, SRD5A3, SRFBP1, SRMS, SRP68, SRP72, SRPK1, SRPRB, SRPX2, SRRT, SRSF1, SRSF2, SRSF3, SRSF7, SRSF9, SRXN1, SSBP1, SSH1, SSNA1, SSR3,
SSRP1, SSX2IP, ST3GAL1, STAC, STC1, STC2, STEAP1, STIL, STK17A, STK32C, STMN3, STOML2, STRIP2, STX1A, SUN2, SUPT16H, SUV39H1, SUV39H2, SUZ12, SYNCRIP, SYNE3, SYNJ2, TACC1, TACC3, TADA2A,
TAF5, TAGLN2, TANGO6, TARDBP, TASOR, TBC1D31, TBC1D9B, TBCCD1, TBL2, TBX15, TCEA1, TCERG1, TCF19, TCOF1, TCP1, TENT4A, TEX30, TFAM, TFDP1, TFR2, TFRC, TGFA, THAP12, THBD, THOC3,
THOP1, TIAL1, TIAM1, TICRR, TIMCC, TIMELESS, TIMM10, TIMM17A, TIMM21, TIMM23, TIMM50, TIMM8A, TIMM9, TIPARP, TK1, TLCD3A, TMA16, TMCC3, TMED2, TMED7, TMEM109, TMEM126B, TMEM147, TMEM165, TMEM170B,
TMEM171, TMEM184A, TMEM185B, TMEM201, TMEM38B, TMEM45B, TMEM62, TMPO, TMX1, TMX3, TNFAIP8, TNFRSF10A, TNFRSF12A, TNFSF10, TNNC1, TOMM40, TOMM5, TOP1, TOP2A, TOP3A, TOPBP1, TOR3A, TPD52, TPI1, TPM3,
TPX2, TRA2B, TRAP1, TREM1, TRIM9, TRIP13, TRMT11, TRMT61A, TSC22D2, TSEN15, TSHZ1, TSR1, TTC13, TTF2, TTL, TTLL12, TUBA1B, TUBA1C, TUBB, TUBB4B, TUBG1, TUBGCP3, TUBGCP4, TUBGCP5, TWF1,
TWNK, TXNDC17, TXNDC5, TXNRD1, TYMS, U2AF1, U2AF2, UAP1, UBA2, UBAC1, UBE2C, UBE2D2, UBE2D3, UBE2J1, UBE2N, UBE2S, UBE2T, UBE2V2, UBE3C, UBP1, UBQLN1, UBR7, UCHL1, UCHL3, UCHL5,
UCK2, UGP2, UHRF1, UIMC1, UMPS, UNG, UPP1, UQCC2, UQCC3, UQCRH, URB2, USP1, USP21, USP28, USP32, USP48, UTP11, UTP18, UTP4, VARS1, VBP1, VDAC1, VDAC2, VDAC3, VDR,
VEGFA, VKORC1, VPS4A, VPS72, VRK1, VSIG1, WDHD1, WDR12, WDR33, WDR36, WDR4, WDR43, WDR45B, WDR5, WDR62, WDR74, WDR76, WDR77, WDR82, WFDC3, WLS, WRNIP1, WSB1, XPNPEP1, XPO6,
XPOT, XRCC2, XRCC3, XRCC6, YEATS2, YEATS4, YKT6, YRDC, YWHAG, YWHAH, YWHAQ, ZC3H15, ZC3HAV1L, ZDHHC21, ZFAND1, ZFP69B, ZFP91, ZMPSTE24, ZMYND19, ZNF367, ZNF395, ZNF470, ZNF488, ZNF544, ZNF598,
ZNF724, ZNF787, ZWILCH, ZWINT
